Gene set: LJP006 LNCAP 3H-CGP-60474-1.11
Species: Homo sapiens
Database: Enrichr library LINCS L1000 Chem Pert
Set type: genes differentially expressed after treatment with a drug or compound
Resource: https://clue.io/

Up-regulated or higher (53):
A2M, ABCC3, AGR2, AKR1B10, ALCAM, BST2, C7, CD36, CDC50B, CDH2, CFD, CFH, CHEK2, COCH, COG5, COL1A2, COL3A1, EIF1AY, EIF5A, F12, FKBP1B, FOLR1, HAPLN1, IGFBP2, INA,
IQGAP1, KRT20, L1CAM, LTBP1, ME2, NME4, NR2F1, NTS, PLAT, PRKAR2B, RARRES1, RGS5, RHOQ, SATB1, SEMA3A, SERPINE2, SFRP1, SLC26A2, SPARC, SPP1, SRPX, TBX2, THBS2, TMEM100, TMEM47,
TRIB2, UCHL1, ZNF532

Down-regulated or lower (97):
ABL1, ADRB2, AMOTL2, APOLD1, ARHGEF3, ASS1, AURKA, BAG3, BAMBI, BTG1, CCNE2, CCNF, CD24, CDC25A, CDC42EP4, CDKN1B, CEBPA, CEBPB, CEBPG, CPE, CXCL14, DDIT4, DDX28, DNAJB1, DUSP1,
DUSP5, EIF5, ETS2, EXT1, FASTKD5, FEM1B, FOSL1, GADD45A, GEM, GLUL, GTF2B, HERPUD1, HMGB2, ID3, IER2, IER3, IER5, JMJD6, JUNB, KAZN, KLF4, LOC100505650, MAFF, MAT2A, MCL1,
MED17, MTF2, MYC, NET1, NFIL3, NFKBIA, NOP56, NR3C1, PDE4B, PEG10, PER2, PFKFB3, PLAGL2, PLK1, POLR1C, PROM1, RAE1, RBM15, RNF19B, RRS1, SERTAD2, SGK1, SIK1, SLC38A1, SLC38A2,
SLC7A11, SLC7A5, SNRPE, SOX4, SPATA2, SUV39H1, TFAP2C, TIPARP, TMEM70, TOB2, TRIB3, TUBA4A, TUFT1, WEE1, XBP1, XIST, YTHDF1, ZBTB10, ZBTB18, ZFP36L2, ZFPM2, ZNF217
